Organism: Homo sapiens
Source: Enrichr library LINCS L1000 Chem Pert
Set type: genes differentially expressed after treatment with a drug or compound
Resource: https://clue.io/

Up-regulated or higher (22):
GDPD5 RAP1GAP ATP6V0E1 FN1 ATF5 CA12 CACYBP ZNF821 CTSZ ESR1 NOTCH1 BATF NAXD ATP2A3 HSPH1 DSG2 BET1 PHGDH AKR1C1 ARHGAP28 COPZ2 EP400

Down-regulated or lower (25):
ARHGAP35, AURKA, BNIP3, BRD3OS, DYNC1LI2, EDA2R, IDS, KIF22, KRT4, MAPRE3, NPEPL1, NPRL3, NR0B1, NR0B2, PKLR, PPIA, PPP1R7, REEP4, RPA1, RREB1, SEC63, SYNRG, TSPYL4, WNT7A, WSB2

Gene set: CPC020 HT29 6H-thioridazine hydrochloride-10.0
